# esculetin-7459

Organism: Homo sapiens
Source: Harmonizome dataset CMAP Signatures of Differentially Expressed Genes for Small Molecules
Set type: small molecule perturbation
Association: gene-small molecule associations by differential expression of gene following small molecule perturbation
Measurement: gene expression by microarray

Increased expression (97):
MAPK8, IKBKB, HAUS5, H1-5, WIZ, SYNJ2, STIM1, PLAC1, RPL18, LRP5L, LAT2, RHPN1-AS1, FOXG1, FLJ42627, THBS3, PCSK6, ITPK1, ABCC3, MIR9-1HG, CYBB, FADS3, TTLL5, SLC24A1, HPX, ODAD2,
SLC2A11, CALB2, STAB2, KCNJ5, MIA2, RAB3IL1, USP34, WNT2B, CC2D1A, CLCF1, ADTRP, OGA, RNF5, AQP3, TNFRSF25, PIK3R2, TMEM97, ART1, PLCD1, CASP1, SPTBN1, RIMS3, LMAN1, CDC42EP2, KCTD7,
GRTP1, PAX2, STK11, RAB33A, GPR137, ADRA1D, ERCC2, ECE1, SENP6, LHX2, ADAM20, LRP12, NCOR2, GLI1, PTH1R, CTDP1, MIER2, ZBTB17, KHSRP, SAPCD1, IRS2, MAP4, PPP3R1, GSTM4, ADAM22,
SLC8B1, RPL35A, ZC3H13, MYL5, EWSR1, SPN, ADARB1, HFE, NCAPH2, ATP10B, NF2, DNAJB9, PSG11, S100A8, CSPP1, TJAP1, LZTS3, NOP14-AS1, ATP2A3, POLL, ARHGEF11, TTC38

Decreased expression (99):
AEN AGO3 AKR1C3 ANKRD36 ANKZF1 ANXA1 ARHGEF26 ARMC7 ASRGL1 AXIN1 BACE1 BCAS1 BDH2 CCNL2 CD82 CDC42EP1 CGREF1 CIC CNKSR1 DCAF13 DDX6 DNAJA4 DNAL4 EFHC1 EPHA2
FBXO31 FCHO1 FKBP10 GALK1 GLB1L2 GNAZ GPX2 H2AC13 H4C6 HEY2 HS1BP3 IL4R INF2 IRF6 ISYNA1 KLHDC4 KMT5A LOC202181 LRRC8E LYPD1 LYPLA2P1 MANBA MAP3K1 MAPK12 MGC12488
MMP15 MPI MPST MTHFSD MTRF1 NACA2 NECAB3 NT5DC3 NUAK1 PACSIN3 PAFAH1B2 PDZRN3 PGP PHKG2 PIBF1 PIGT PIGZ PLA2G15 PLD2 PMM1 PODXL2 PRICKLE3 PTDSS2 PTPN9 RAC3
RGS19 RNF2 RNF25 RPAP1 RPL13P5 RRP1 SETD3 SLC16A6 SLC25A23 SLC38A12 SMPD2 TAP1 TBC1D17 TEAD3 TRAPPC14 TTC33 TUBA3C UBXN6 VEGFC VPS11 VPS33A ZNF248 ZNF8 ZSCAN9
